Organism: Homo sapiens
Source: Harmonizome dataset Carcinogenome Chemical Perturbation Carcinogenicity Signatures
Set type: small molecule perturbation
Association: gene-small molecule perturbation associations by differential expression of gene following small molecule perturbation
Measurement: gene expression by L1000 assay

Increased expression (8):
TBXA2R, HLA-DRA, CD74, HLA-DRB1, LAGE3, TAF9, IFIT1, TBPL1

Decreased expression (8):
RPS4Y1, DERA, DUSP6, INPP1, BAZ2B, ANXA5, PSMD10, LPGAT1

Gene list: CRCGN015_HEPG2_48H:A11
(e)-3h-indol-3-ylidenemethanol 33.95 um perturbation at 48 h in HEPG2 (Carcinogenome)
